Organism: Homo sapiens
Source: Enrichr library LINCS L1000 Chem Pert
Set type: genes differentially expressed after treatment with a drug or compound
Resource: https://clue.io/

Up-regulated or higher (9):
AKAP13 C2CD2 C5 CACNB2 CCR9 DDX19A FMO2 GHRHR NAXD

Down-regulated or lower (19):
- ACTL7A (actin like 7A)
- ASPH (aspartate beta-hydroxylase)
- GFAP (glial fibrillary acidic protein)
- NPAS2 (neuronal PAS domain protein 2)
- SMG7-AS1 (SMG7 antisense RNA 1)
- ARID1A (AT-rich interaction domain 1A)
- FGA (fibrinogen alpha chain)
- CXXC1 (CXXC finger protein 1)
- ST18 (ST18 C2H2C-type zinc finger transcription factor)
- BBS4 (Bardet-Biedl syndrome 4)
- RRP1B (ribosomal RNA processing 1B)
- CDC14B (cell division cycle 14B)
- CDC42 (cell division cycle 42)
- NALF2 (NALCN channel auxiliary factor 2)
- RASGRF1 (Ras protein specific guanine nucleotide releasing factor 1)
- ALX3 (ALX homeobox 3)
- ATAD2 (ATPase family AAA domain containing 2)
- NR0B2 (nuclear receptor subfamily 0 group B member 2)
- DPT (dermatopontin)

Gene list: CPC015 MCF7 6H-simvastatin-10.0
